Increased sensitivity to drug in AsPC-1, 5-fluorouracil 2.5 μmol/L
Homo sapiens, BioGRID ORCS

KO of the hit gene results in increased sensitivity to 5-FU

Cells: AsPC-1 (Pancreatic Adenocarcinoma Cell Line)
Setup: Drug Exposure, 16 Days, 5-fluorouracil 2.5 μmol/L
Phenotype: response to chemicals
Library: RxG library (CRISPRn, knockout, Cas9)
Format: Pool, negative selection
Genes scored: 996
Analysis: MaGeCK
Hit criterion: Score.3 (FDR) < 0.1
Study: Thummuri D (2022), PMID 34667112

Hits (17):
- CDKN2B (cyclin dependent kinase inhibitor 2B): MaGeCK Score 1.56e-08
- BCL2L1 (BCL2 like 1): MaGeCK Score 1.23e-07
- PTEN (phosphatase and tensin homolog): MaGeCK Score 1.31e-06
- PPP2R1A (protein phosphatase 2 scaffold subunit Aalpha): MaGeCK Score 2.87e-05
- MCL1 (MCL1 apoptosis regulator, BCL2 family member): MaGeCK Score 4.68e-05
- CHEK1 (checkpoint kinase 1): MaGeCK Score 5.99e-05
- EP300 (EP300 lysine acetyltransferase): MaGeCK Score 6.3e-05
- TSC2 (TSC complex subunit 2): MaGeCK Score 0.000131
- PSMB5 (proteasome 20S subunit beta 5): MaGeCK Score 0.000143
- CREBBP (CREB binding lysine acetyltransferase): MaGeCK Score 0.000168
- PSMB1 (proteasome 20S subunit beta 1): MaGeCK Score 0.000197
- POLE (DNA polymerase epsilon, catalytic subunit): MaGeCK Score 0.000203
- ATP1A1 (ATPase Na+/K+ transporting subunit alpha 1): MaGeCK Score 0.000263
- DHFR (dihydrofolate reductase): MaGeCK Score 0.000395
- DNMT1 (DNA methyltransferase 1): MaGeCK Score 0.000402
- PRKDC (protein kinase, DNA-activated, catalytic subunit): MaGeCK Score 0.000463
- HMGCR (3-hydroxy-3-methylglutaryl-CoA reductase): MaGeCK Score 0.000486
